Pexidartinib (hydrochloride)_C-33 A
Homo sapiens, Harmonizome dataset Tahoe Therapeutics Tahoe 100M Perturbation Atlas

Pexidartinib (hydrochloride) perturbation in C-33 A cell line (Tahoe Therapeutics)

Set type: drug perturbation
Association: gene-drug perturbation associations by differential expression of gene following drug perturbation
Measurement: gene expression by RNA-seq

Increased expression (100):
TENM3, SLIT2, GBE1, ZNF608, NR5A2, NEBL, ATP11A, EEF2, FMNL2, ERO1A, FOXO3, FAT1, DST, COL5A2, TRIO, UBR5, KMT2C, RAPGEF2, NUP58, BACH2, YEATS2, RAD51B, RBPJ, SBF2, SCD,
SNCA, CITED2, ARHGAP32, PIAS2, CNOT1, MLLT10, TBC1D32, UBR4, HNRNPR, ANKRD36, ATRN, BNIP3L, PCBP2, TTC28, KIF1B, NGLY1, VMP1, HUWE1, CAMTA1, WEE1, RERE, WDFY3, USP9X, PTK2, ADGRG6,
ZNF292, FLNA, AHCTF1, TUT4, ERC1, PITPNC1, GYS1, TBK1, EFNA5, SOX5, VEGFC, CCNY, RBFOX2, SRRM2, SET, MXI1, MCTP1, DHX15, PTCH1, SMAD4, TAS2R14, PGAP1, N4BP2L2, ZNF638, HSPA8,
ZCCHC7, RHOA, VPS13A, RTN4, CACNB4, SMG1, RPS2, PDE7A, KLC1, CARMIL1, ARFGEF3, KDM6A, MYC, ASCC3, OGT, HELZ, RNF150, ZNF207, NBAS, WNK1, EEF1A1, SPTBN1, NFE2L1, ITGB1, KLF7

Decreased expression (100):
- GAPDH (glyceraldehyde-3-phosphate dehydrogenase)
- PTMA (prothymosin alpha)
- RPS6 (ribosomal protein S6)
- IFI6 (interferon alpha inducible protein 6)
- ERBB4 (erb-b2 receptor tyrosine kinase 4)
- HSP90AA1 (heat shock protein 90 alpha family class A member 1)
- STAT1 (signal transducer and activator of transcription 1)
- RPLP1 (ribosomal protein lateral stalk subunit P1)
- RPS8 (ribosomal protein S8)
- TMSB10 (thymosin beta 10)
- ACTG1 (actin gamma 1)
- RPS21 (ribosomal protein S21)
- RPL34 (ribosomal protein L34)
- RPS24 (ribosomal protein S24)
- TPT1 (tumor protein, translationally-controlled 1)
- RPLP2 (ribosomal protein lateral stalk subunit P2)
- RPS19 (ribosomal protein S19)
- RPL12 (ribosomal protein L12)
- RPL32 (ribosomal protein L32)
- HMGB1 (high mobility group box 1)
- APBB2 (amyloid beta precursor protein binding family B member 2)
- RPL11 (ribosomal protein L11)
- NUCKS1 (nuclear casein kinase and cyclin dependent kinase substrate 1)
- H1-0 (H1.0 linker histone)
- HNRNPA2B1 (heterogeneous nuclear ribonucleoprotein A2/B1)
- RPL23 (ribosomal protein L23)
- RPS11 (ribosomal protein S11)
- RPL19 (ribosomal protein L19)
- MYL12B (myosin light chain 12B)
- RPL31 (ribosomal protein L31)
- RPS13 (ribosomal protein S13)
- B2M (beta-2-microglobulin)
- RPS3 (ribosomal protein S3)
- KDM3A (lysine demethylase 3A)
- RPL28 (ribosomal protein L28)
- CTNNA3 (catenin alpha 3)
- RPS29 (ribosomal protein S29)
- RPS27A (ribosomal protein S27a)
- RPS5 (ribosomal protein S5)
- EIF2AK2 (eukaryotic translation initiation factor 2 alpha kinase 2)
- RPL38 (ribosomal protein L38)
- MYL12A (myosin light chain 12A)
- RPL35A (ribosomal protein L35a)
- DEK (DEK proto-oncogene)
- RPS25 (ribosomal protein S25)
- RPL9 (ribosomal protein L9)
- HSPA5 (heat shock protein family A (Hsp70) member 5)
- S100A9 (S100 calcium binding protein A9)
- RPS15 (ribosomal protein S15)
- RPL36 (ribosomal protein L36)
- FTL (ferritin light chain)
- RPL26 (ribosomal protein L26)
- NAP1L1 (nucleosome assembly protein 1 like 1)
- GNAS (GNAS complex locus)
- EIF4G3 (eukaryotic translation initiation factor 4 gamma 3)
- RPS23 (ribosomal protein S23)
- PSMA7 (proteasome 20S subunit alpha 7)
- RPS16 (ribosomal protein S16)
- RPS4X (ribosomal protein S4 X-linked)
- RPLP0 (ribosomal protein lateral stalk subunit P0)
- RPL7A (ribosomal protein L7a)
- ISG15 (ISG15 ubiquitin like modifier)
- VIM (vimentin)
- RPL5 (ribosomal protein L5)
- RPL8 (ribosomal protein L8)
- CADM2 (cell adhesion molecule 2)
- VDAC1 (voltage dependent anion channel 1)
- TPI1 (triosephosphate isomerase 1)
- YWHAB (tyrosine 3-monooxygenase/tryptophan 5-monooxygenase activation protein beta)
- RPL27A (ribosomal protein L27a)
- SOX4 (SRY-box transcription factor 4)
- MAP3K14 (mitogen-activated protein kinase kinase kinase 14)
- TUBB (tubulin beta class I)
- CANX (calnexin)
- RPL35 (ribosomal protein L35)
- ATP5F1E (ATP synthase F1 subunit epsilon)
- HNRNPH1 (heterogeneous nuclear ribonucleoprotein H1)
- ARID4B (AT-rich interaction domain 4B)
- SEPTIN7 (septin 7)
- CELF2 (CUGBP Elav-like family member 2)
- STAU1 (staufen double-stranded RNA binding protein 1)
- UQCRB (ubiquinol-cytochrome c reductase binding protein)
- EIF4A1 (eukaryotic translation initiation factor 4A1)
- RRBP1 (ribosome binding protein 1)
- MT2A (metallothionein 2A)
- RPL36A (ribosomal protein L36a)
- RSL1D1 (ribosomal L1 domain containing 1)
- SEMA3D (semaphorin 3D)
- HMGB2 (high mobility group box 2)
- FAM162A (family with sequence similarity 162 member A)
- RIGI (RNA sensor RIG-I)
- HSP90B1 (heat shock protein 90 beta family member 1)
- DNAJA1 (DnaJ heat shock protein family (Hsp40) member A1)
- DDX17 (DEAD-box helicase 17)
- PNISR (PNN interacting serine and arginine rich protein)
- ID3 (inhibitor of DNA binding 3)
- HLA-B (major histocompatibility complex, class I, B)
- PKM (pyruvate kinase M1/2)
- HSP90AB1 (heat shock protein 90 alpha family class B member 1)
- CAVIN1 (caveolae associated protein 1)
